Gene set: Nrde2 Negatively Exosome Functions GSE120203 1
Species: Homo sapiens
Database: Enrichr library RNAseq Automatic GEO Signatures Human
Study: GSE120203
Set type: genes differentially expressed between conditions of a GEO RNA-seq study

Up-regulated or higher (250):
SLC49A4, PPP1R3C, FZD3, MTA3, ZNF442, MYO16, NDRG1, TTC21B, HGF, XPR1, VIPR2, SEL1L3, KRT15, AKNA, UNC119, MGAT4A, RALGPS2, MTCH1, PYROXD2, UHMK1, LYST, ZNF862, RCN1, PCSK5, BICDL1,
CREBRF, ITPRIP, SLC6A14, TINCR, KIF21B, TDRKH, CORIN, ITSN2, CCDC150, ONECUT2, AMIGO1, ADRB2, TSHZ2, MAP3K7, MAP2, LSM11, NEMP1, EIF4EBP2, TGFBR1, CFAP44, EPG5, HMCN1, DOP1B, UNC5B, GOLGA6L5P,
UACA, IL17RC, AC010646.3, CDC42EP3, RHEBP2, DPYD, RESF1, RAB43, SSUH2, IQSEC2, NCAM2, RNF114, IER3, THEM5, TRAK2, STEAP4, GABBR1, HEY1, MXD1, RNF24, E2F1, TRIM38, YOD1, EMP1, RBMS3,
PCGF5, SEPTIN8, MTURN, HOOK1, PIP5K1C, GLCE, DRP2, SERPINE3, CHD1L, TRPV1, PCDH15, SLFN5, PLAG1, ELF3, ANGPTL1, GDAP2, ZGRF1, GALNT3, KLHL15, BP-21201H5.1, ZNF887P, DENND11, TRHR, UHRF2P1, PABIR2,
SNORC, GMEB2, IGFBP5, PDK4, HCN3, PLEKHH1, PAIP2B, CTBS, PRH1-PRR4, LMBR1L, LMOD1, BAIAP2L1, FBN1, DNMT3B, PPP1R3B, ESYT3, MLXIPL, SH3RF2, PAK1, RHOU, RP11-33B1.1, UGT1A6, FAM124A, PGM2L1, GDPD5,
AGO4, H1-4, ZBTB43, NABP1, GFPT2, AC069063.2, GRHL1, BMP2KL, ZNF184, DSC2, DCP2, SNED1, TATDN2P2, CLIP4, CDON, FRA10AC1, H1-0, MUC16, PAX6, XK, RHOXF2B, RP5-891H21.5, INSIG1, ENTPD2, GPC5,
BHLHE40, ANKRD9, MKRN5P, TCP11L2, FRMD5, KLHL24, RP11-568G20.2, PTER, GUCY2EP, ARHGEF34P, SESTD1, GRAMD2A, FIGN, SCG2, CCDC186, ATXN1, KRT13, PLIN1, SAT1, DENND4A, PRDM1, SLC7A11, USP32P2, DNAH6, UNC5CL,
LMO3, EXPH5, LRATD2, SACK1B, XKRX, ARHGEF37, DNHD1, ZNF510, RIMS3, ALS2CL, ZNF555, BTN2A2, CNTRL, BDKRB2, SDHAP1, PLA2G4A, BTN3A1, MARCHF3, KLF12, DEPTOR, CREG2, PRKAB2, CACNB2, PTAR1, TTBK2,
YPEL2, NRP1, ZCCHC24, CORO6, CRKL, PFKFB2, DNAJB3P, ZBTB34, RNF150, USH1C, TDRD6, RPL23AP87, KLF3, RAPH1, TTC39B, STAT5B, ESPNP, LMAN1L, PPARGC1A, A2M, ADAM12, CHRND, COLQ, OTOG, KDM7A,
GYG1P2, ZNF678, CHMP1B, PMFBP1, SHOC1, TENT5C, PZP2P, VEPH1, SH3RF1, ABCA5, KCNMB2, MMP28, HECA, GDAP1, PLIN4, SLC2A13, WHRN, ST14, ASNS, MFSD6, MYO6, SLCO1C1, HAUS6, ULK1, EPB41L5

Down-regulated or lower (250):
ZNF768, LIG1, ADAMTS1, HAUS5, RBM19, PSMD2, GCN1, AEN, TMEM250, PISD, CHD3, L1CAM, EPHA2, GNL3L, LRFN4, MBD3, CCDC78, RAB34, B4GALNT4, H4C16, KAT2A, SPNS2, SPTAN1, DDX54, SNRPB,
RPL3, NEDD9, EMC1, MTHFD1L, RP11-577H5.5, NCAPG2, ABHD14B, TM4SF1, PSMD11, SLC75A1, NOP16, VARS1, RPS17, AAAS, C1S, BMS1, PDCD11, MOV10, EEF1B2P5, AJM1, DUSP13B, MRPL23, PIEZO2, FARSA, FLII,
RCC1L, WDR46, UBE2L2, ATP5MC2, LGALS3BP, ENO3, DYNC1H1, PLXNA1, PSMC1P1, MYO1C, OLFML1, LTAP1, DHX30, MEPCE, POMT2, RPL18, NOL6, EIF3CL, FKRP, GBA1, FTSJ1, SPTBN1, MAMDC4, UNC13D, NOP2,
THOC6, ZC3H4, PRPF8, PNP, LAMB3, MTA2, TAS2R3, PLK2, CDC37, DFFA, RPL29, PLXNB2, RPS9, PFN1, PSMC3, STIP1, KIAA0930, TRMT1, UTP20, CEP164, AMOTL2, DKK1, PFAS, CD151, URB1,
DARS2, COL5A1, RPL22, SLX1B, RPS14, LRRC75A, BAG6, LAMB2, PNPLA6, SLC1A3, NUCLEOLIN, TNFRSF10A, MYOF, LRP5, EEF1G, CTAGE7P, FLNA, AAMP, THADA, JADE2, DDX31, RPL26, PES1, RPL35, RPL34,
TP53I3, PRPF6, IFRD2, PTPRF, PRKCSH, SVEP1, RPS12, VCP, PSMD1, ABCB6, GADD45A, AKT1S1, RHEBP1, DNMT1, RPL12, PLEKHG4, U2AF2, CBX6, GEMIN5, ZNRF1, TNFRSF12A, SLC7A4, SHC1, ARMC6, NUMBL,
IPO4, NOC2L, TLN1, DHX37, TSPAN4, RPS27A, SLC19A1, SCRIB, ODC1, RPL13, RPL27, ME3, HSPG2, SMN1, POLR1A, POLR2A, CLU, C8orf33, PSMB4, FTSJ3, COL12A1, MIR1915HG, AGRN, SNRNP70, DCTN1,
DNAAF5, MAP3K12, JAG2, TAFAZZIN, SLC4A2, BOP1, AC012314.19, CCN1, MYC, KCNT2, NIT2, PSMC4, POLR3H, RACK1, HTT, NDUFAF8, LBHD1, CAD, LIPE, NES, PPT2, COL4A2, APEX1, RRP12, FBLN2,
P2RX6, FASN, URB2, EBNA1BP2, PAPPA, RPS10, TXN, VARS2, EPS8L2, PIK3R3, UTP14A, LAMC1, CSKMT, RPS18, AHCY, CAPN15, SGSM2, ZBTB47, SERPINH1, DNAJA1, IFT25, CPNE7, NUP188, CSRP1, TNS3,
WDR81, RRP9, CKMT1B, FAM120A, COL4A1, MCAM, LRP1, CCDC86, TREX1, TIMCC, FJX1, TLN2, ABCC2, ALPK2, LMNB2, PRMT5, NOTCH1, SNRNP200, RPL10A, PSMD3, RIMBP3C, HSPA8, PSMC5, HERC2, RP11-438J1.1
